PLAG1 (DataSet_03_432)
Homo sapiens, KnockTF

Method: differential expression after knockdown or knockout of a transcription factor or cofactor; direction is not given

Most changed genes, in the source's order (500):
DES, EGFL6, LY6G6F, PKHD1L1, PF4V1, ITGA8, CLEC1B, TMEM40, WWTR1, LDHC, GJA5, HPSE2, AVPR1A, ZFP37, FAM181B, LDB3, RYR2, CYP27A1, IKZF3, PAPPA, DGKI, ABHD1, CAPN13, PLA2R1, CHRM2,
GLIS3, CATSPERB, EBI3, TUBB1, GSTT2B, CLTRN, GP5, ALOX12, CACNB2, CEMP1, SLC35D3, PRICKLE2, OSBPL10, FER1L4, PPBP, EVPL, BDNF, MTRNR2L1, TRIM63, RGPD4, TNFAIP6, CSRNP3, PCDH10, CNTNAP2, AQP9,
GSDMA, RGS9, IZUMO1, NEFM, KBTBD12, PF4, TREML1, GPM6A, SEC14L5, PDE5A, ARHGAP20, VWF, MMP9, COL6A6, MS4A1, CDH7, CRYBA4, C22orf23, RAMP1, GLYATL2, AGT, FAM184B, MMP12, CEACAM1, TDRD12,
GYPA, SPDYC, HLA-DRB6, FPGT-TNNI3K, ANKRD45, SLC3A1, MARCO, SPINK8, AMOTL2, CRISP2, ELOVL4, SUN3, ZNF727, IQUB, KCNK9, ATP8B5P, ANKRD1, RAG2, DDX25, GLIPR1L2, TMEM179, MTRNR2L4, PYY2, CCL4L2, CLUL1,
SIK1, CRYBB2, CALD1, HRK, ZFPM2, KLRF1, LGR5, MKRN3, APLP1, RAB6C, CCR9, FOXL1, TNIP3, F2RL2, CCDC74B, TPRG1, RASGEF1C, CALHM5, MIR589, CRHR2, FOXP2, PDGFRL, GRIN3A, TACC2, LYVE1,
BATF2, TAS2R19, NELL2, NAV3, SIAH3, HEATR4, ALOX15B, CCL4, IFI30, HIF3A, XG, BAMBI, SLC4A1, NHEJ1, ITIH4, DNTT, LRRC32, ST6GAL2, GYPB, L1TD1, NSFP1, KANK4, MIR186, CDH9, PRKG1,
SELP, TMSB4Y, SCIN, HEMGN, FAM151A, PPIAL4A, HSD11B1, TGFB2, ALKAL2, DLX2, SNED1, PDGFRA, CRISP3, CCL24, DEFA4, VSIG2, TMEM45B, INHBC, SOX21, SNORA79, SNORD114-10, SNURF, LINC02915, HSD11B2, SLC6A4,
CCL3, HSPB9, HRC, FLT3LG, SNORD88A, ANGPT4, RPS4Y2, HLF, TMEM72, THBS1, KL, CTSE, TSPAN18, TSSK3, SLC44A5, GARIN2, RAB36, KCP, GP6, ITGB3, COL16A1, DNALI1, EN2, FER1L6, PIK3R2,
PHF21B, DNM3, ABCG1, TC2N, ZNF683, HPSE, LINC03124, SCN2A, C7orf25, PDE1A, C3, TRPC6, FXYD6, PRSS2, ELAVL4, LENEP, LHX4, TRIM43B, XIRP1, CLDN16, MTTP, ARHGEF38, PKD2L2, HUS1B, TRIM40,
SLC44A4, THEMIS, MIR339, CDHR3, CPA5, HR, TLL2, MIR146B, PTPN5, SNORD27, ABCG4, ANO2, KLRF2, HOXC4, SNORA53, TNFSF11, CTAGE11P, SNORD127, DNAH3, DPEP3, CLDN7, CFAP97D1, ADAMTSL5, HAMP, RGN,
GLOD5, GJC2, VEPH1, EMCN, GP9, TSPAN15, CNMD, KALRN, LIMS2, GIMAP4, NPB, LILRA5, TAF7L, PRUNE2, ATP13A4, KCNK17, AQP1, ZNF215, CCDC122, HGD, APOL4, CREG2, PROC, VIL1, SPATA9,
H2BC3, H4C13, PRPH2, DEFB1, NEFL, RPL29P2, ROCK1P1, CRLF1, SPTLC3, CECR7, MYLK, CXCL3, FOSB, DLX1, PROK2, BCAN, SCN3A, ENPP5, SNORD59A, WBP11P1, DKK1, NLGN1, KCNRG, MMP24, KCNQ2,
LOX, PTTG3P, ZSWIM5, PRTN3, HLA-DQB2, SCARNA9, VWDE, NAP1L2, PBX1, SPON1, RPSA2, TMEM200B, S100A3, KCNN3, SLAMF9, ITLN1, KCNK1, BMP10, SLC38A11, CD28, PRSS45P, PRSS42P, MORC1, BOC, CXCL13,
RRH, IRX1, PTCRA, RSPH9, RIMS1, HYMAI, STK31, SNORA15, MIR93, EPPK1, ANKRD20A4P, ENKUR, ATRNL1, SPRN, PARVA, GAS2, KRT80, KRT72, PROZ, NPAS3, BMP4, SAMD4A, TOMM20L, SNORD116-24, SNORD116-26,
EXD1, ISL2, TRPV3, ZMYND15, TMEM88, RCVRN, FBXW10, TBX21, DLGAP1, APC2, FDX2, FXYD7, CYP2F1, MIR374B, ELN, GZMA, SLC5A5, SH3D19, STOX2, CD226, LIAT1, MMP16, HNRNPCL1, SPATA21, ADCY4,
GATA5, CCDC68, NR1I3, SLC26A1, LTBP1, TEX15, MYOM1, HLA-J, ABCC3, PCSK6, HSD17B13, TTC36, HTR2A, TEX21P, KRT13, C1QTNF1, GYG2P1, TMSB15A, SGIP1, MIR3682, XKR3, CRHBP, AMZ1, GCNT4, NFIB,
GNG12, ACTA1, SLC30A3, FAM149A, RASGRF2, ZFP57, GTF2H4, TREM2, OOEP, TAF1L, LDHAL6A, FIGNL2, CMA1, PLLP, SNORD91A, MIR635, ZNF541, FAM156B, NEXN, IGSF10, MMRN1, TSPAN7, ERMN, OXT, CCDC9B,
KCNH8, RPP21, RNU6ATAC, RBM11, MME, LIMCH1, PDE8B, EPSTI1, BCAR3, SPATA17, MIR4263, LTF, LY6G6C, CRIP3, RBM20, OR52N2, GALNT5, NTSR1, STXBP6, MYH14, ARMCX4, TSPAN9, GP1BA, ITGB5, LNX1,
DDX43, DHRS2, MDGA2, SLFN12L, TMEM200A, SCML4, GPRASP1, ROR2, ZAP70, RHD, CMTM5, SNORA80B, XIRP2, RAMP2, L3MBTL4, PRICKLE1, CFAP92, EIF1AY, CPB1, H3C6, LRRC4, GRTP1, CD9, PLEKHA6, NR4A3,
PRKG2, FAT4, MTUS1, UTY, LIPC, SLFN14, EFHC2, LIN28B, GNG11, CENPS, AZU1, SNORD37, TEKT2, CLCA2, NPR1, CFAP141, FCRL5, GOLT1A, COLEC11, RGPD1, FER1L5, LYG2, RGPD5, CCDC74A, CCDC148
